Pimavanserin
Homo sapiens, Enrichr library LINCS L1000 Chem Pert Consensus Sigs

Set type: genes differentially expressed after treatment with a drug or compound
Resource: https://maayanlab.cloud/sigcom-lincs/#/Download

Up-regulated or higher (245):
ABCA1, ABCA2, ABCC5, ACSL3, ADAMTS3, ADCY9, AGAP1, AGRN, AHNAK2, AKAP9, AMDHD2, AMOTL2, ANK3, ANKRD10, ANKRD11, ANKRD36, AP5M1, AR, ASPN, ASS1, ATMIN, ATP13A3, ATP2A2, AVL9, AZU1,
BCAM, BGN, BRD4, C2CD5, CALR, CANT1, CAPN2, CAPN6, CCSER2, CD320, CD44, CD9, CFB, COL16A1, COL4A5, COL5A2, COMP, CRY1, CTSA, CTSD, CYFIP2, DAPK1, DBF4, DCK, DDX39A,
DEGS1, DESI2, DGCR2, DLC1, DMXL2, DNAJB14, DNMT1, DOCK4, DOCK9, DSE, DVL1, EDRF1, EIF1AY, ELAC2, EML3, ERBB3, EVA1B, EXT1, FADS2, FAP, FARP1, FASN, FBLN2, FBN2, FGF13,
FIS1, FLRT3, FRZB, FST, FUBP3, FUS, FUT1, FYN, GABARAPL1, GABBR1, GALNT11, GAS1, GNA11, GPNMB, GRSF1, GSTA4, GULP1, HERC1, HEY2, HMG20B, HMGCS1, HMOX1, HOOK2, HOXB6, HOXC10,
HOXC6, HPN, IARS2, ICE1, IFRD2, IMPA2, INHBA, INPP5A, ITGB5, KANK1, KANK2, KCNS3, KDM5D, KLHL21, LACTB2, LAMB2, LARP4, LGR4, LPAR1, LPCAT1, LTBP1, LTBP3, LTBP4, LUM, LY6E,
MAF, MAGED1, MAMLD1, MAN1A2, MAN2C1, MAPK8IP3, MAPKBP1, MCM7, MEST, MICALL2, MICU2, MMP11, MN1, MPPED2, MTCL1, MTRR, MUC1, MYC, NACC2, NBPF10, NCOA1, NCOA2, NKTR, NME3, NOTCH1,
NOTCH2, NOTCH2NLA, NOX4, NPIPA1, NPY1R, NSMF, NVL, OBSL1, OSBPL10, OSBPL8, OSR2, PAFAH1B1, PAM, PAXIP1, PDGFC, PDGFRA, PDGFRL, PDHX, PDLIM2, PFKM, PGGHG, PIK3C2B, PILRB, PIN1, PKD2,
PLCB3, PLEKHA5, PNN, POSTN, PPP1R1A, PRDX2, PROM1, PSD3, PTN, PTPRC, PTPRD, PXDN, RABAC1, RAMP1, RBM34, RBM6, RHBDF1, RPA1, RPS4Y1, RRBP1, RTN2, RUFY3, S100A11, SACS, SECISBP2L,
SEMA3C, SFRP1, SFXN3, SIX1, SKP2, SLC16A6, SLC1A1, SLC20A1, SLC24A3, SLC29A1, SLC4A2, SLIT2, SMCHD1, SMPDL3A, SNRK, SPON2, SRRT, STK25, STK26, STUB1, SUB1, SUGP2, TACC2, TBL1X, TCF7L1,
TCF7L2, TCTA, TIMP1, TM7SF2, TMEM45A, TNC, TNK2, TPSAB1, TPSB2, TRIO, TRPS1, TRRAP, TSC22D4, TUBGCP3, TYMP, UTP3, VTCN1, WASL, WWC3, ZNF146

Down-regulated or lower (244):
PADI3, CHCHD2, GNA13, IFI16, PSMG1, COQ8A, CXCL10, LBH, SPRR1A, PRKCH, OLFM4, ACKR1, TP63, CCNG1, TFF3, CD200, STATH, ITPR1, LAMP3, GLTP, SKAP2, SPRR1B, CD86, ACTA2, CFLAR,
C3, EIF2S3, KLF4, DHRS3, LAPTM4B, KLF6, PSME1, RAB11FIP1, CTNNB1, HSBP1, CNN1, DAXX, LY75, TKTL1, HLA-DQA1, HLA-DRB1, CSTA, DNAJB4, REEP5, DIRAS3, KRT6A, LY86, KYNU, PI3, EXOC5,
RUBCNL, GASK1B, STAR, FAIM, TMOD3, EPAS1, RCAN1, HMGCS2, AREG, LY6D, CHGB, HSP90AB1, S100A7, PTBP3, CH25H, CARMIL1, PLA2G2A, AKR7A2, RNF128, TSPAN31, ITGA6, CXCL5, CXADR, GDI2, PLAC8,
CDC42, ELL2, CTSS, RRAS2, ID1, EIF5, ID3, ABCG2, ADAT1, PIGP, FGFBP1, CHEK1, DLK1, PHACTR4, EDNRB, FGFR3, BAMBI, SH3GLB1, CASP10, TARBP1, SELE, LYPLA1, ALDH3A1, ADD3, CX3CR1,
ADM, PADI2, MAB21L2, NUDT21, MKNK2, ISG15, GADD45B, PTMA, KLK10, COX4I1, SLC15A2, BEX1, PSMB9, SERPINB5, FOS, OAS2, GIMAP6, GSTP1, BAG3, SCYL2, CLCA4, FABP4, SELL, HILPDA, GSTA1,
RPL35, TMPRSS4, COL8A1, RNF43, ZFP36L2, TBXA2R, CD74, MMP12, VAMP8, SERPINE2, CD38, IL1RN, RCBTB2, PHLDA1, ALCAM, SPRR3, SRC, GPM6B, TSPAN7, CA2, SUMO3, MYO1B, TGFBR2, LGALS4, HIPK3,
RTP4, KRT13, HLA-DOB, CDH1, SERPINB1, GLIPR1, DEPTOR, FERMT1, CXCL8, HSP90AA1, CAMK2N1, SERPINA3, AK4, SLN, RBP1, MARCKS, VAV3, AQP1, EIF2S2, FAM107A, RELN, S100A2, SAMHD1, PEBP1, DEFB1,
CNN2, UCHL1, SET, PLIN2, ALDH1A1, EML4, FLT3, ZNF165, E2F2, VPS35, TF, CYCS, CLIC1, CAPG, LCN2, ATP6V1D, ELAVL4, ERAP2, MX1, ERO1A, KRT5, ATF3, PLEK2, AKT3, ATP5PD,
SNAP25, CDKN1A, RPS5, HSPB1, RNASE6, GRB7, GIMAP5, STMN2, CD40, CD48, BTF3, MAL, CEACAM1, CCR7, EIF5A, JAM2, CASP1, MYLK, TXNL1, MMP10, IFI27, TCEAL2, PAK1, KLF2, FABP1,
PABPC3, F2RL1, AZIN1, HSPD1, GPX2, THBD, MLF1, SRGN, PEA15, EIF3I, HACD3, ALOX5AP, HACD1, GNG4, DHRS9, COMMD10, RAC2, SPTBN1, DUOX2
